Organism: Homo sapiens
Source: Harmonizome dataset Tahoe Therapeutics Tahoe 100M Perturbation Atlas
Set type: drug perturbation
Association: gene-drug perturbation associations by differential expression of gene following drug perturbation
Measurement: gene expression by RNA-seq

Increased expression (100):
- EFNA5 (ephrin A5)
- NDRG1 (N-myc downstream regulated 1)
- HSP90AA1 (heat shock protein 90 alpha family class A member 1)
- VIM (vimentin)
- ARPC1B (actin related protein 2/3 complex subunit 1B)
- GRB10 (growth factor receptor bound protein 10)
- PRAG1 (PEAK1 related, kinase-activating pseudokinase 1)
- HSP90AB1 (heat shock protein 90 alpha family class B member 1)
- KTN1 (kinectin 1)
- MAP4K4 (mitogen-activated protein kinase kinase kinase kinase 4)
- ASPH (aspartate beta-hydroxylase)
- FAM13A (family with sequence similarity 13 member A)
- FMNL2 (formin like 2)
- HPCAL1 (hippocalcin like 1)
- ASAP1 (ArfGAP with SH3 domain, ankyrin repeat and PH domain 1)
- JMJD1C (jumonji domain containing 1C)
- ERRFI1 (ERBB receptor feedback inhibitor 1)
- ITGA6 (integrin subunit alpha 6)
- YAP1 (Yes1 associated transcriptional regulator)
- TRIO (trio Rho guanine nucleotide exchange factor)
- LMTK2 (lemur tail kinase 2)
- RPS12 (ribosomal protein S12)
- ARHGAP26 (Rho GTPase activating protein 26)
- PLEC (plectin)
- ZNF292 (zinc finger protein 292)
- PRRC2C (proline rich coiled-coil 2C)
- DCBLD2 (discoidin, CUB and LCCL domain containing 2)
- DOCK5 (dedicator of cytokinesis 5)
- RPL37A (ribosomal protein L37a)
- SPATS2L (spermatogenesis associated serine rich 2 like)
- SMAD3 (SMAD family member 3)
- KMT2E (lysine methyltransferase 2E (inactive))
- NAP1L1 (nucleosome assembly protein 1 like 1)
- SPTBN1 (spectrin beta, non-erythrocytic 1)
- ZEB1 (zinc finger E-box binding homeobox 1)
- NEK7 (NIMA related kinase 7)
- EIF3A (eukaryotic translation initiation factor 3 subunit A)
- YWHAG (tyrosine 3-monooxygenase/tryptophan 5-monooxygenase activation protein gamma)
- MED13L (mediator complex subunit 13L)
- RPS2 (ribosomal protein S2)
- SLTM (SAFB like transcription modulator)
- ATP13A3 (ATPase 13A3)
- RPS8 (ribosomal protein S8)
- NFAT5 (nuclear factor of activated T cells 5)
- VEZT (vezatin, adherens junctions transmembrane protein)
- CTNNB1 (catenin beta 1)
- UBE2E2 (ubiquitin conjugating enzyme E2 E2)
- PUM2 (pumilio RNA binding family member 2)
- SRRM2 (serine/arginine repetitive matrix 2)
- CHST11 (carbohydrate sulfotransferase 11)
- PARD3 (par-3 family cell polarity regulator)
- WAC (WW domain containing adaptor with coiled-coil)
- PNISR (PNN interacting serine and arginine rich protein)
- NPTN (neuroplastin)
- OSBPL3 (oxysterol binding protein like 3)
- EPAS1 (endothelial PAS domain protein 1)
- FAM3C (FAM3 metabolism regulating signaling molecule C)
- ABTB2 (ankyrin repeat and BTB domain containing 2)
- EEPD1 (endonuclease/exonuclease/phosphatase family domain containing 1)
- TGM2 (transglutaminase 2)
- OGA (O-GlcNAcase)
- PPFIBP1 (PPFIB scaffold protein 1)
- SPRED2 (sprouty related EVH1 domain containing 2)
- TNFRSF6B (TNF receptor superfamily member 6b)
- TBL1XR1 (TBL1X/Y related 1)
- ITGAV (integrin subunit alpha V)
- CELF1 (CUGBP Elav-like family member 1)
- LUC7L3 (LUC7 like 3 pre-mRNA splicing factor)
- UACA (uveal autoantigen with coiled-coil domains and ankyrin repeats)
- SEPTIN7 (septin 7)
- CAMK1D (calcium/calmodulin dependent protein kinase ID)
- EML4 (EMAP like 4)
- NOS1AP (nitric oxide synthase 1 adaptor protein)
- CDCP1 (CUB domain containing protein 1)
- PRELID2 (PRELI domain containing 2)
- CAPRIN2 (caprin family member 2)
- APP (amyloid beta precursor protein)
- ANO6 (anoctamin 6)
- RPS20 (ribosomal protein S20)
- SBF2 (SET binding factor 2)
- NCKAP1 (NCK associated protein 1)
- LGR4 (leucine rich repeat containing G protein-coupled receptor 4)
- SEMA3C (semaphorin 3C)
- CCDC88A (coiled-coil and HOOK domain protein 88A)
- XPO1 (exportin 1)
- FCHSD2 (FCH and double SH3 domains 2)
- PAG1 (phosphoprotein membrane anchor with glycosphingolipid microdomains 1)
- SLC5A3 (solute carrier family 5 member 3)
- SREK1 (splicing regulatory glutamic acid and lysine rich protein 1)
- RPS17 (ribosomal protein S17)
- CD47 (CD47 molecule)
- TNRC6A (trinucleotide repeat containing adaptor 6A)
- AFDN (afadin, adherens junction formation factor)
- OSBPL8 (oxysterol binding protein like 8)
- CPNE8 (copine 8)
- RPS3 (ribosomal protein S3)
- MYH9 (myosin heavy chain 9)
- ARGLU1 (arginine and glutamate rich 1)
- SINHCAF (SIN3-HDAC complex associated factor)
- VOPP1 (VOPP1 WW domain binding protein)

Decreased expression (100):
AKAP12 LMO7 CD55 SLC35F3 F3 IGFBP3 LAMA4 UBC GAPDH HSPA5 AHNAK NPSR1 RABGEF1 SLC38A2 EGFR CD2AP PABPC1 ACTG1 MUC17 ITPRID2 EMP1 DDX60L KCNK1 TMBIM1 GFPT1
GPRC5A FBXO11 PITPNC1 DSG2 GREB1L LPGAT1 LOC112694756 NCOA3 UBE2H TM4SF1 PRSS3 RCOR1 HYCC2 ARL6IP1 TXNRD1 ITGA2 POTEF HERC4 PDLIM5 RASAL2 INPP4B PERP GCNT3 EZR FUT8
S100A10 ARPC1A TMSB10 ARF4 LY6E ITGB1 RABGAP1L EIF1 AP3B1 DHRS9 LAMB3 CFLAR LAMC2 GARS1 PTPRR MXD1 TAOK3 KRT18 IER3 KRT8 KLF3 NUDT4 TPT1 HDLBP MCU
OXSR1 AFF4 PGK1 KCNQ3 TAX1BP1 RIGI MDK CEACAM6 PDE4D RESF1 CEACAM5 RAPH1 SAV1 COPB1 PTPRB SCD AHNAK2 BAZ2B NAB1 SEC31A S100A4 TMEM45B COL17A1 UBE2R2 NBEAL1

Gene list: Ralimetinib dimesylate_AsPC-1
Ralimetinib dimesylate perturbation in AsPC-1 cell line (Tahoe Therapeutics)
